Organism: Homo sapiens
Source: Harmonizome dataset LINCS L1000 CMAP CRISPR Knockout Consensus Signatures
Set type: gene perturbation
Association: gene-gene associations by differential expression of gene A following perturbation of gene B
Measurement: gene expression by L1000 assay

Increased expression (250):
LTF, TFPI2, CXCL1, FABP4, SPARCL1, SFRP1, TFPI, CFD, GLUL, PRKAR2B, CXCL12, CSTA, MT1X, RARRES1, SCGB2A1, MT1G, ACTG2, S100A8, SERPINB2, MT1E, RGCC, TUBB2A, KRT5, CHRDL1, APOD,
SLC1A1, CRABP2, ADH1B, STC1, SORBS1, IFITM1, MT1HL1, DIPK1A, CXCL14, IGFBP2, CXCL6, EIF1AY, TPM2, GABRP, KRT15, NUSAP1, FHL1, PLTP, MSMB, AOX1, STOM, SERPINF1, SRPX, COL15A1, MT1H,
MT1F, DES, EMX2, S100A7, MNAT1, KDM5D, ATP1A2, S100A9, BCHE, G0S2, VWF, NDN, OXA1L, CSRP2, CXCL5, ENPEP, PDZK1, ADIPOQ, CNN1, TNC, PDE4B, DRC9, TIMP4, PLN, IFI27,
ECM1, AKAP12, COG5, AHNAK2, DLD, DERA, PALMD, SERPINB3, HMGCS1, ACKR1, PROM1, IL33, PCOLCE2, SOD2, DAXX, CAV1, ARHGEF6, ALDH3A1, ADH5, SCGB2A2, CCL20, GRB7, MT2A, LRIG1, HMGA1,
EFEMP1, CAPN6, CES1, WFDC2, DEFB1, RAMP1, MMP1, SPARC, ANP32E, EDN3, OSR2, RGS5, STATH, HSD11B1, PI3, RAI14, IFITM3, IMPDH2, MSMO1, TGFBR3, MAOA, ANG, SCGB1D2, ETS2, KRT13,
PCK1, USP9Y, KRT14, CXCL8, BET1, MEOX2, COL6A2, CYB5A, NQO2, MME, LRRC17, TBC1D4, IGF1, TMEM47, CLDN7, NRN1, TBC1D31, YBX3, PCSK5, SERPINB9, LSM5, ADA, CCL19, ATP2B4, ESR1,
NOVA1, CD59, NES, CD99, NPY1R, TFF1, MT1M, C1S, MSX1, PITX3, NMU, PRUNE2, GFPT2, NCK1, GAS1, AQP3, AZGP1, PLIN1, PDAP1, QDPR, SERPING1, MEIS1, PITX1, RRAD, AOC3,
CENPE, S100A14, TXN, GNG11, ITSN1, DMTF1, NME5, ATP2A2, HLA-DQA1, BTG1, POLR2I, CYP4F3, CNTN1, SPATS2, LDB2, ABCA8, PTGFR, ALDH1A1, SLC31A1, IFRD2, MAB21L1, GNL3, SALL1, IFITM2, MMP3,
C3, GMDS, MGLL, TPPP3, CA12, MDK, MYL6B, SYBU, ADAMTS1, LSM8, DDX3Y, MKNK2, PLP1, CNIH3, SINHCAF, ANGPT1, FLNC, ALDH1A3, CCDC181, AQP9, ADGRL4, FKBP11, GREB1, MLF1, CRYBG1,
SLC4A4, BBOX1, LPAR1, DCLK1, SLC16A1, OLFM1, CTSZ, OGN, COCH, OAT, RSL1D1, IL1RN, RELN, BPHL, MEN1, ARID4A, ZBTB16, BMAL2, CFAP298, COL6A1, GREM1, RPL14, SLC44A4, MSRB2, ADAMTS5

Decreased expression (249):
AKR1C3, AMIGO2, CADM1, COL11A1, GLS, SIRT3, TGFBI, LRRC15, KRT7, SPINK1, LAPTM4B, RNF128, PCNA, AGR2, HMGCS2, SMAD7, PHACTR2, SLC38A1, PRKCZ, COMP, KRT18, GPX2, MPRIP, PLXNC1, SMC1A,
AKR1C1, SOX9, MYRF, TRIB3, TXNDC9, REEP5, ATP7A, CCNB1, SIK3, AKR1C2, TBL1X, CDH11, BLTP2, ENC1, SLIT2, NPTX2, BTBD3, KRT17, GALNT3, ATP8A1, SFTPC, SIDT2, UGT8, HACD1, LRP8,
DHRS2, ATP6V0E1, MED13, SLC20A1, TPSAB1, SUPV3L1, MAP7, H2BC12, ITPR3, CASP10, CELP, EVI2A, PRSS21, VAMP8, DNAJA3, STK10, ABHD3, MAMLD1, LYPD1, DENND1B, ZNF211, PPP2R5E, VDAC1, LGALS3BP, ITGBL1,
MICAL2, LBH, STAT4, TPP1, SPR, CDA, PLS3, ABCC1, HSPA6, LMNA, MTCL1, CYP17A1, SPEN, FADS3, MAN2C1, BRD4, PLOD2, MET, NXN, MCTP2, ACAN, NOTCH2, ZNF91, FBP1, DSTN,
ADARB1, COL5A1, IRF4, KRT8, FSTL3, ADCY9, GUCY1A1, SNX7, PDGFC, IKBKE, TMEM165, PPFIA1, NEK7, TOB1, SCGN, MMP2, IL18, MLLT3, RAB20, ANXA4, TMEM131, ACP5, SERINC5, CD38, CNNM4,
PNPLA6, CPB1, ST3GAL5, LITAF, ALCAM, EZR, SLC2A6, MACF1, DACT1, NRG1, ITGAV, SQOR, RTP4, ACAA2, RHOBTB2, RUBCN, MAD1L1, SFTPA2, DLX2, SGSM2, PJA1, PDE4A, KCNK3, SH3TC1, SAR1B,
YTHDF1, WWC3, PAEP, LIMCH1, ATP9A, TMEM126B, TNS3, ARAF, RHOBTB3, RBCK1, TRIB2, CLIC3, SKAP2, CRIP2, SLCO4A1, RABEP2, EEIG1, RXRA, UBB, SGMS1, CD48, ELF4, GBA1LP, SHROOM2, RAB32,
ELOVL1, HIP1R, TSKU, PDGFD, TMEM97, VCAM1, VIPR1, KMT5B, LMO3, FGFR3, C5orf15, SLC2A1, TNFSF4, GATA6, PXMP4, INPPL1, KCTD14, NEDD4, SP2, ATG3, SIL1, DLK1, KCNN4, GAB2, UXS1,
BICC1, TIMM8B, LDOC1, STX3, PIGB, CCDC92, IVD, NADK, RGS3, ABCC3, PLAAT3, RHOB, H2BC5, CD58, TNFSF10, WDR41, MBL2, S100A4, ZBTB35, PHF20L1, TGFB1, PHLDA2, CLEC16A, SEPTIN8, EPHB2,
COL10A1, ARFGEF2, JAM3, ATP10A, ZNF331, TLE4, ENOPH1, ZW10, SPHK1, SLC26A2, TYMP, C4BPB, USP47, COX7B, HAPLN1, IGSF1, PDE8A, HEXB, SEMA4F, DDX5, GPR88, MAGT1, C1orf216, DNASE1L1

Gene set: GAS7
growth arrest-specific 7. Growth arrest-specific 7 is expressed primarily in terminally differentiated brain cells and predominantly in mature cerebellar Purkinje neurons. GAS7 plays a putative role in neuronal development. Several transcript variants encoding proteins which vary in the N-terminus have been described. [provided by RefSeq, Jul 2008] (NCBI Entrez Gene Database, 8522)
Link: https://ncbi.nlm.nih.gov/gene/8522
